Untranslated Region Allow Chrrna-Seq GSE105169 1
Homo sapiens, Enrichr library RNAseq Automatic GEO Signatures Human

Study: GSE105169
Set type: genes differentially expressed between conditions of a GEO RNA-seq study

Up-regulated or higher (250):
ABL2, AC080125.1, AC243945.1, ACVR2B, ADAMTS1, ADARB1, ADGRG6, ADNP2, AFTPH, AKAP11, ANKIB1, ANKRD12, ANKRD28, AP000769.1, ARHGAP32, ARHGAP35, ARHGAP5, ARRDC4, ASAP3, ASH1L, ATOSA, ATP2B3, ATXN1, BNIP3L, BTBD7,
C14orf132, CACNA1B, CADPS, CAMTA1, CASP8AP2, CCDC136, CCDC144BP, CCNG2, CDC16, CDC42BPB, CDC42BPG, CDK19, CGGBP1, CHD5, CHIC1, CHM, CLOCK, CNOT6, COL18A1, COL21A1, COL5A1, COL6A1, COL6A2, CPS1, CPT1A,
CREBRF, CRMP1, CT476828.20, DCAF5, DDX42, DGKH, DHX40, DMXL1, DNAH6, DOCK9, DPY19L4, DUSP7, EDIL3, EEF1A2, EPAS1, EPB41L5, EPHA5, FAT4, FOXP2, FREM2, FRY, GAB1, GNAQ, GP1BB, GTF2A1,
HDX, HIPK1, HIPK2, HIPK3, HIVEP2, HLA-B, HOOK1, HRNR, HSPG2, ID2, ID4, IGF2, IGSF3, ILRUN, INHBB, INTS6L, KALRN, KBTBD2, KCNJ12, KDM3B, KLF10, KLF12, KLHL24, KMT2C, LAMA1,
LAMB2, LAMC3, LIN7A, MARF1, MBD1, MED13L, MLLT10, MOSMO, MRC2, MROH1, MT-ND1, MT-ND2, MT-ND3, MT-ND4, MT-ND4L, MT-ND5, MT-ND6, MTND4P12, MUC16, MYO15B, MYT1, NAB1, NBPF10, NBPF12, NBPF14,
NBPF15, NBPF19, NBPF20, NBPF8, NECTIN3, NFATC2, NFATC3, NOTCH3, NRCAM, NUS1, OGT, ONECUT2, PALS2, PAXIP1, PBRM1, PCCA, PCDH9, PCDHGA10, PCDHGA4, PCMTD2, PCNP, PHF10, PHLDB2, PIK3CA, PKP4,
PLCB4, PLCG2, PLEKHH2, PLXND1, PNISR, POU3F2, PPM1A, PPP4R4, PRTG, PTPN12, PTPRZ1, PUDP, PUM2, PURA, RABGAP1, RALBP1, RALGAPA2, RC3H2, RFLNB, RIBC2, RNF213, RP11-255H23.2, RPS6KA2, RRAGC, RYBP,
SAT1, SENP7, SEPTIN3, SESN1, SESN3, SFMBT2, SH3PXD2B, SHISAL1, SLC12A4, SLC25A27, SLC39A10, SLC44A5, SMARCA1, SMURF1, SNAP91, SOCS5, SPIN1, SPOPL, STARD9, STRN, STS, SUGP2, SUMO3, SWAP70, SYT1,
TAB2, TBL1XR1, TC2N, TENM1, THRB, TMCC1, TP53INP2, TPP1, TRA2A, TRIP10, TSHZ1, TTBK2, TXNIP, UBTD2, USF3, USP32, VKORC1L1, VWC2L, WBP1L, WDR19, WWOX, YY1AP1, ZBTB18, ZBTB20, ZBTB34,
ZBTB44, ZBTB7B, ZC3H12C, ZDHHC11B, ZDHHC21, ZFP91, ZIK1, ZMYM2, ZNF148, ZNF292, ZNF354C, ZNF395, ZNF462, ZNF486, ZNF514, ZNF518B, ZNF525, ZNF609, ZNF66, ZNF717, ZNF730, ZNF736, ZNF813, ZNF83, ZNF93

Down-regulated or lower (250):
AARSD1 ABCB10 ACLY ADSS2 AEN AFF2 AGAP6 AGFG1 AMH ANAPC7 ANOS1 ANP32A AOC2 AP1B1 ARF1 ARID4B ARL17A ARMC6 ASTN1 ATIC ATP1A1 ATP5F1D ATP6V0A1 BCAT1 C15orf40
C1QBP CAND1 CAPN2 CCNB1 CCND2 CCT2 CCT3 CCT8 CDC20 CDC42EP1 CDC45 CDC6 CDK12 CDR1 CENPF CH507-9B2.5 CLN6 CNNM1 CNTN2 COASY COX20 CREB3L2 CRKL CYB5R3 CYP19A1
DDX19B DDX21 DDX46 DEGS1 DESI1 DHX29 DHX36 DHX37 DHX9 DIMT1 DNAH14 DNAJC7 DRG1 EBF2 EDNRB EFTUD2 EGLN1 EIF3D ENAH ENC1 EPRS1 ERG ETV1 ETV5 EWSR1
EXOC8 FBL FBXO28 FKBP10 FKBP4 FMN2 GALNT2 GAPDH GART GDI2 GK GLA GLRX3 GNB3 GSTP1 GTF2H3 GTPBP1 GTPBP4 H2AC25 H3-3A HMGA1 HMGA2 HMGB2P1 HNRNPM HNRNPU
HSPA1B HSPA4 IDE INA IPO11 IQGAP1 IQGAP2 IRAK1 JAKMIP2 KIF7 KLHL42 KPNB1 KRT18 LAMA4 LARP4B LCP1 LGR5 LMO3 LRRN1 LSAMP LTA4H MAGOHB MAST4 MCMBP MCTP2
METAP2 MGST1 MID1 MIEF1 MIF MLX MTR MTREX NAA25 NACA NALCN NF2 NFASC NIBAN1 NOC3L NOP14 NOP2 NUDC NUDT19 NUP133 NUP155 NUP62 NVL OXCT1 P2RY11
PA2G4 PABPC4 PARP1 PCNX2 PCSK6 PEG10 PES1 PFKP PGAM5 PGR PKM PPA1 PPP1R15B PPP6R1 PPRC1 PRICKLE1 PRMT1 PROM1 PSMA4 PSMC4 PSMD12 PSMD3 PSME3 PTGES3 PTPN14
PXDN PYCR2 RAB4A RAB5C RANBP1 RANGAP1 RAPGEF3 RBBP7 RCC1 RNF187 RP1-34B20.21 RP11-266L9.6 RP11-343C2.11 RP11-51F16.8 RP11-529K1.3 RP11-768G7.1 RPS26 RRP1 RRP12 RRP15 RUNX1T1 RYR2 SCARB1 SCML1 SCML2P2
SCN9A SDE2 SF3A1 SF3A2 SFXN2 SKIC8 SLC16A9 SLC1A5 SLC25A1 SLC25A3 SLC25A39 SLITRK5 SPOCK1 SPRTN SPRY4 STIP1 STRAP SUPT16HP1 TASOR2 TDG TICRR TIMM23 TIPIN TMED3 TMPO
TNC TOMM20 TOMM22 TOP3B TP53BP2 TPR TRIM10 TRIM11 TRIM28 TRMT1 TSC22D3 TSNAX TTC13 UBE2S URB2 UTP15 UTP20 UTP25 VARS1 VDAC1 VIM WBP11 XRCC6 YDJC ZDHHC11
